Organism: Homo sapiens
Source: Harmonizome dataset LINCS L1000 CMAP Signatures of Differentially Expressed Genes for Small Molecules
Set type: small molecule perturbation
Association: gene-small molecule associations by differential expression of gene following small molecule perturbation
Measurement: gene expression by L1000 assay

Increased expression (28):
CHST1, SERPINE2, ITM2A, COL3A1, IDO1, RAI14, PPL, MGLL, WNT5A, CFH, HMGCS2, SERPING1, EEF1A2, TERT, OXTR, CXCL10, OSBPL10, CAV1, ADGRF5, 1060P11.3, APBB2, ICAM1, CAV2, ALDH5A1, ABLIM1,
TNFAIP6, TSPAN8, F2R

Decreased expression (78):
- ADRB2 (adrenoceptor beta 2)
- ALOX5 (arachidonate 5-lipoxygenase)
- BAG3 (BAG cochaperone 3)
- BAMBI (BMP and activin membrane bound inhibitor)
- BTG1 (BTG anti-proliferation factor 1)
- BTG2 (BTG anti-proliferation factor 2)
- CAST (calpastatin)
- CD24 (CD24 molecule)
- CDC25A (cell division cycle 25A)
- CDC42 (cell division cycle 42)
- CDCA4 (cell division cycle associated 4)
- CDK5R1 (cyclin dependent kinase 5 regulatory subunit 1)
- CDKN1B (cyclin dependent kinase inhibitor 1B)
- CEBPB (CCAAT enhancer binding protein beta)
- CFLAR (CASP8 and FADD like apoptosis regulator)
- CKS2 (CDC28 protein kinase regulatory subunit 2)
- CPA3 (carboxypeptidase A3)
- CSGALNACT1 (chondroitin sulfate N-acetylgalactosaminyltransferase 1)
- CYP1B1 (cytochrome P450 family 1 subfamily B member 1)
- CYP4B1 (cytochrome P450 family 4 subfamily B member 1)
- DDIT4 (DNA damage inducible transcript 4)
- DEFB1 (defensin beta 1)
- DKK1 (dickkopf Wnt signaling pathway inhibitor 1)
- DNAJB1 (DnaJ heat shock protein family (Hsp40) member B1)
- FASTKD5 (FASTK mitochondrial RNA regulator 5)
- FBLN1 (fibulin 1)
- GATA2 (GATA binding protein 2)
- GLIPR1 (GLI pathogenesis related 1)
- GPM6B (glycoprotein M6B)
- GSPT2 (G1 to S phase transition 2)
- H2AX (H2A.X variant histone)
- HERPUD1 (homocysteine inducible ER protein with ubiquitin like domain 1)
- HES1 (hes family bHLH transcription factor 1)
- HIC2 (HIC ZBTB transcriptional repressor 2)
- HOXA5 (homeobox A5)
- ID1 (inhibitor of DNA binding 1)
- ID2 (inhibitor of DNA binding 2)
- ID3 (inhibitor of DNA binding 3)
- IER5 (immediate early response 5)
- JUN (Jun proto-oncogene, AP-1 transcription factor subunit)
- KLF2 (KLF transcription factor 2)
- KLF9 (KLF transcription factor 9)
- KLHL9 (kelch like family member 9)
- KRT19 (keratin 19)
- KRT5 (keratin 5)
- LGALS1 (galectin 1)
- MAT2A (methionine adenosyltransferase 2A)
- MCL1 (MCL1 apoptosis regulator, BCL2 family member)
- MMP7 (matrix metallopeptidase 7)
- MYC (MYC proto-oncogene, bHLH transcription factor)
- NET1 (neuroepithelial cell transforming 1)
- NFIL3 (nuclear factor, interleukin 3 regulated)
- NFKBIA (NFKB inhibitor alpha)
- NOP56 (NOP56 ribonucleoprotein)
- NXT1 (nuclear transport factor 2 like export factor 1)
- OAT (ornithine aminotransferase)
- OLFM4 (olfactomedin 4)
- PCP4 (Purkinje cell protein 4)
- PIK3R1 (phosphoinositide-3-kinase regulatory subunit 1)
- PMAIP1 (phorbol-12-myristate-13-acetate-induced protein 1)
- PPP1R3C (protein phosphatase 1 regulatory subunit 3C)
- PRNP (prion protein (Kanno blood group))
- PRPF4 (pre-mRNA splicing tri-snRNP complex factor PRPF4)
- PTGDS (prostaglandin D2 synthase)
- PTPRO (protein tyrosine phosphatase receptor type O)
- RGCC (regulator of cell cycle)
- RHOB (ras homolog family member B)
- RPP38 (ribonuclease P/MRP subunit p38)
- RRS1 (regulator of ribosome synthesis 1)
- SLC6A14 (solute carrier family 6 member 14)
- SOX9 (SRY-box transcription factor 9)
- TBX3 (T-box transcription factor 3)
- TCN1 (transcobalamin 1)
- TIPARP (TCDD inducible poly(ADP-ribose) polymerase)
- TOB1 (transducer of ERBB2, 1)
- TOB2 (transducer of ERBB2, 2)
- VCAN (versican)
- ZFP36L2 (ZFP36 like 2 zinc finger CCCH-type)

Gene set: BRD-K19220233_JNK-9L_LNCAP_3_h_10_um
